Gene set: Azauridine-1500 mg/kg in CMC-Rat-Bone marrow-3d
Species: Rattus norvegicus
Database: Enrichr library DrugMatrix
Set type: genes differentially expressed in rat or human cells and tissues after a compound
Resource: https://ntp.niehs.nih.gov/drugmatrix/

Up-regulated or higher (311):
Myh9, Kmt2b, Ywhah, Cd63, Lsm5, Stk10, Slc35c1, Cfl1, Trap1, Ttc13, Hmgn3, Nedd8, Pdia3, Rps19, Atp6ap2, Fbxw5, Nipsnap3a, Ankrd13c, Galnt2, Pnp, Cd14, Snx5, Cotl1, Sub1, Eif2s2,
Prdx1, Cuta, Prrt1, Ahcy, Pdlim1, Wipf1, Selenoh, Pcbp1, Sf3a3, Cxcl12, Smpd1, Phb2, Psmd2, RT1-DMa, Zdhhc16, Jchain, Flna, Gdi2, Pts, Cdc50a, Ttn, Rpl21, Selenof, Cstb, Psmc1,
Qki, Rbis, Cnot9, Zfp219, Tmem263, Akr1a1, Cpa3, Gpnmb, Mgmt, Pgam1, Macroh2a1, Racgap1, Ccl6, Atp5mc2, Snrpel1, Ppa1, Dstn, Urm1, Rps15, Rps17, Cmss1, Rbpms2, Snw1, Bzw1, Tmed9,
Pqbp1, Slc35b2, Mrpl28, Ndufb7, Npm1, Rpl39, Selenow, Tuba1b, Prpsap2, Baz1a, Dnpep, Rps6, Slc40a1, Aif1, Atp5mc3, Hnrnpa1, Exosc4, Tmem256, Sart3, Uba2, Pabir1, Usp5, Usp14, Acta2, Itm2c,
Cdc42, Ddx21, Rheb, Ndufaf8, Ints14, Ttyh3, Vim, Hspa8, Ndufb8, Mrfap1, Mrpl17, Cbfb, Zfp36l2, Hdgfl2, Atp5f1c, Klc1, Tmem14c, Rsl1d1, Hnrnpk, Cbln2, Psme2, Gbe1, C1qc, Lyar, Cycs,
Diaph1, Psme4, Ldha, Nme2, Ndufa5, Tnc, Psma4, Ifngr1, Sae1, Tcp1, Cd37, Slc19a1, RGD1561181, Prg2, Cs, Lrg1, Stmn1, Eif3h, Wdr83os, Arid2, Polr2g, S100a4, Casp2, Mgst1, Npc2,
Sh3bgrl3, Cops4, Btf3, Lrpprc, Itpa, Fip1l1, Oxsr1, Exosc7, Emc10, Atad3a, Fcna, Cma1, Arl2bp, C1qa, Pttg1ip, P4hb, Wdr1, Fth1, Pias1, Med1, Pcolce, Sf3b3, Psme1, Osbpl9, Bzw2,
Txn1, Psmb3, Tmem50a, Baz1b, Ly86, Bri3, Thada, Psma5, Hspe1, Elp1, Psma6, Nufip1, Tsc22d4, Psmb4, Zfp644, Mif, Arap1, Ap1s2, Sms, Rps3a, Ibsp, Stt3b, Gstp1, Cul3, Fcnb,
Lypla2, LOC685548, Nsun2, Tpm2, Ptpa, Rpl32, Cr1l, Hnrnpm, Rpsa, Rps10, Cd74, Psmc4, Fancd2, Arhgdib, Lcn2, Lgals1, Fen1, Cad, Eef1g, Rab5if, Immt, Rack1, Selenop, Lilrb4, Txnip,
C1qbp, Nap1l1, Sod1, Hp, Unc93b1, Rpl29, Pgk1, Rexo2, Fam120a, Cebpd, Fem1b, Haus7, Prps1, Pacc1, Cggbp1, Rbm17, Gmfg, Fbl, Cox5a, Serbp1, Tubb5, Ddx6, Nup93, Ndufb11, Ndufs7,
Fcgrt, Ndufa3, Rbm8a, Rps20, Dpp7, Capg, Tmed7, Fermt3, Actl6a, Msl2, Cdh1, C1qb, LOC366772, Atp5pb, Rps8, Chchd3, Kdelr2, Runx1, Ldhal1, Swi5, Mrps23, Pycr2, Ap2m1, Srgn, Chst12,
Pus1, Micos10, Hdac1, C2, Xpo1, Eif2s1, Tpm4, Armc8, Nap1l4, Bola1, Stard7, Rhog, Dnase1l3, Tspan3, Rab11a, Calm2, Tyrobp, Zfp36, Sf3b2, Ctla2a, Utp3, Rnf7, Tagln2, Slc25a3, Ostf1,
Msl1, Sdf4, Cisd1, Mtarc2, Ppp2r1b, Sumo3, Bms1, Mthfd1l, Nifk, Hmgn1, Tram1

Down-regulated or lower (289):
Abcb6, Abtb1, Acly, Acsl4, Adam15, Adora3, Adrb2, Akt2, Alas2, Alox15, Als2cl, Amfr, Anapc11, Anapc2, Ankrd10, Anp32e, Anxa1, Arf5, Arid1b, Arl4a, Arl5c, Arpc1a, Asns, Atosb, Atp1a2,
Atp5f1a, Atp5mc1, Atp6v0b, Baat, Bap1, Bcas2, Bloc1s2, Bnip3l, Bola3, Bpgm, Bsdc1, Btg2, Bud31, C17h6orf62-ps1, Ca2, Ccdc47, Ccna2, Ccni, Cd320, Cd36, Cd53, Cdc25b, Cdr2, Cic, Cirsr,
Cln8, Cltc, Cmpk2, Cnn2, Cnot8, Cnp, Cnppd1, Copz1, Cox7a2l, Cpeb4, Creg1, Csde1, Ctbp1, Ctdsp1, Ctse, Cyb561a3, Cyb5a, Dapk1, Dazap1, Ddx27, Deaf1, Dennd4b, Dennd5a, Dhrs1, Dhrs11,
Dohh, Dpf1, Dusp11, Dusp2, Dync1li2, Eef1b2, Eef1e1, Eif2ak1, Eif4e2, Eif5, Emb, Emc6, Ewsr1, Exoc3l4, Ezh1, Faap24, Fam117a, Fbxl3, Fech, Fgl2, Fn3k, Furin, Gadd45a, Gata1, Gch1,
Gclm, Gda, Git2, Glod5, Gnb1, Gpcpd1, Gpsm3, Gripap1, Grn, Gss, Gsta2, Gtpbp2, Gusb, Gypc, H2az2, Hal, Haus4, Hbs1l, Hemgn, Hip1r, Hipk1, Hk1, Hmbs, Hmga2, Hnrnpf,
Hrg, Ifit1, Ifrd2, Il16, Ing4, Inhbe, Ip6k1, Irf9, Isca1, Kat2b, Kcna2, Kcnn4, Kel, Khk, Kifc1, Lamp1, Lamtor4, Lcp1, Lig1, Limd2, LOC120102456, Lrba, Lsp1, Lyl1, Lyz2,
Maf1, Mag, Map2k5, Med25, Memo1, Mgat3, Mier1, Mki67, Mknk1, Mkrn1, Mmp14, Mmp9, Mob2, Mpp1, Mpst, Mthfd2, Mvd, Mvk, Mxd3, Mylk2, Ndel1, Nedd4l, Nfe2, Nkg7, Nlgn2,
Nmnat3, Nop53, Nptxr, Nubp1, Nudt4, Nup210, Nxt1, Orm1, Os9, Papss1, Pcsk7, Pecr, Pglyrp1, Phospho1, Pip4k2a, Pip5k1b, Pitpna, Pklr, Plac8, Plbd1, Plcl2, Pld2, Ppm1a, Ppm1f, Ppp4r3a,
Prc1, Prdx2, Prelid1, Prf1, Prph, Psmd13, Psmd4, Ptpn6, Rai14, Rapsn, Rb1, Rec114, RGD1564906, Rgr, Rgs2, Rhoc, Rmnd5a, Rnf10, Rnf5, Rpl10, Rpl12, Rpl23, Rpl6, Rsad2, RT1-Da,
Sars1, Scn4a, Sdcbp, Selenbp1, Septin1, Septin5, Serpina3m, Sert1, Sertad2, Setd1a, Slc16a1, Slc2a8, Slc30a9, Slc4a1, Slc6a18, Slc7a7, Slc7a9, Slpi, Smco4, Smox, Snx3, Sparc, Srsf5, St3gal5, Stmp1,
Stradb, Stx1b, Syk, Synj1, Taldo1, Tarbp2, Tcp11l2, Tfrc, Thpol1, Tmcc2, Tmem183a, Tmpo, Top1, Tor1aip1, Tprg1l, Tpt1, Trak2, Trir, Tspan8, Tubb4b, Ube2b, Ube2l6, Ubqln1, Ubqln4, Ucp2,
Urah, Urod, Usp32, Usp7, Vsir, Wbp2, Wdr45, Xpo7, Ybx3, Ypel3, Ypel4, Zfand6, Zfhx4, Zfx
